Organism: Homo sapiens
Source: Enrichr library LINCS L1000 Chem Pert
Set type: genes differentially expressed after treatment with a drug or compound
Resource: https://clue.io/

Up-regulated or higher (13):
- NFKBIB (NFKB inhibitor beta)
- ITGA2B (integrin subunit alpha 2b)
- PSORS1C2 (psoriasis susceptibility 1 candidate 2)
- HTR5A (5-hydroxytryptamine receptor 5A)
- ARHGAP26 (Rho GTPase activating protein 26)
- PWP1 (PWP1 homolog, endonuclein)
- ZNF862 (zinc finger protein 862)
- CYP1A2 (cytochrome P450 family 1 subfamily A member 2)
- PRAMEF11 (PRAME family member 11)
- ACAA2 (acetyl-CoA acyltransferase 2)
- CCL2 (C-C motif chemokine ligand 2)
- ITPR1 (inositol 1,4,5-trisphosphate receptor type 1)
- ALG12 (ALG12 alpha-1,6-mannosyltransferase)

Down-regulated or lower (9):
- BIRC3 (baculoviral IAP repeat containing 3)
- CCDC25 (coiled-coil domain containing 25)
- CCL18 (C-C motif chemokine ligand 18)
- CHKA (choline kinase alpha)
- CIB2 (calcium and integrin binding family member 2)
- CMAS (cytidine monophosphate N-acetylneuraminic acid synthetase)
- DNAJC4 (DnaJ heat shock protein family (Hsp40) member C4)
- HADHA (hydroxyacyl-CoA dehydrogenase trifunctional multienzyme complex subunit alpha)
- HDGFL3 (HDGF like 3)

Set: CPC018 A375 6H-BRD-A09495397-10.0
